CPC013 SKB 24H-BRD-K76938712-10.0
Homo sapiens, Enrichr library LINCS L1000 Chem Pert

Set type: genes differentially expressed after treatment with a drug or compound
Resource: https://clue.io/

Up-regulated or higher (49):
- ADI1 (acireductone dioxygenase 1)
- ADRA2A (adrenoceptor alpha 2A)
- AKAP10 (A-kinase anchoring protein 10)
- AKAP13 (A-kinase anchoring protein 13)
- ALDH7A1 (aldehyde dehydrogenase 7 family member A1)
- ALG8 (ALG8 alpha-1,3-glucosyltransferase)
- AMACR (alpha-methylacyl-CoA racemase)
- AMDHD2 (amidohydrolase domain containing 2)
- ANK2 (ankyrin 2)
- APAF1 (apoptotic peptidase activating factor 1)
- ARHGEF18 (Rho/Rac guanine nucleotide exchange factor 18)
- ATF7IP (activating transcription factor 7 interacting protein)
- ATXN2L (ataxin 2 like)
- C5 (complement C5)
- C6orf120 (chromosome 6 open reading frame 120)
- CBLL1 (Cbl proto-oncogene like 1)
- CD47 (CD47 molecule)
- CENPN (centromere protein N)
- CORO1A (coronin 1A)
- CRTC3 (CREB regulated transcription coactivator 3)
- CRY2 (cryptochrome circadian regulator 2)
- CRYGB (crystallin gamma B)
- DNAH3 (dynein axonemal heavy chain 3)
- DPT (dermatopontin)
- DRAM1 (DNA damage regulated autophagy modulator 1)
- DRD1 (dopamine receptor D1)
- EHMT1 (euchromatic histone lysine methyltransferase 1)
- EIF1AX (eukaryotic translation initiation factor 1A X-linked)
- EIF4EBP1 (eukaryotic translation initiation factor 4E binding protein 1)
- EYA2 (EYA transcriptional coactivator and phosphatase 2)
- FSHB (follicle stimulating hormone subunit beta)
- FSHR (follicle stimulating hormone receptor)
- FTSJ1 (FtsJ RNA 2'-O-methyltransferase 1)
- FUT9 (fucosyltransferase 9)
- GHRHR (growth hormone releasing hormone receptor)
- GPAA1 (glycosylphosphatidylinositol anchor attachment 1)
- HADHA (hydroxyacyl-CoA dehydrogenase trifunctional multienzyme complex subunit alpha)
- HHLA1 (HHLA1 neighbor of OC90)
- KIT (KIT proto-oncogene, receptor tyrosine kinase)
- NPAS2 (neuronal PAS domain protein 2)
- NRXN2 (neurexin 2)
- PLPP3 (phospholipid phosphatase 3)
- RBCK1 (RANBP2-type and C3HC4-type zinc finger containing 1)
- RETREG2 (reticulophagy regulator family member 2)
- SGF29 (SAGA complex associated factor 29)
- SKIC2 (SKI2 subunit of superkiller complex)
- SMAD3 (SMAD family member 3)
- TATDN2 (TatD DNase domain containing 2)
- TRIM13 (tripartite motif containing 13)

Down-regulated or lower (32):
PUS7L, MIS18A, SLC29A1, KERA, DCTD, SHB, KRT34, IGFALS, MOG, ITCH, CDK10, GNG5, APOBEC3G, APOA1, IFNA14, PKLR, FGA, ACSF2, NALF2, FAM234B, HTR3A, KBTBD2, DVL2, APEH, PTMA,
FKBP1A, NPRL3, SOX11, TLE1, GATA1, P2RY13, GOLGA2
